brompheniramine-4131
Homo sapiens, Harmonizome dataset CMAP Signatures of Differentially Expressed Genes for Small Molecules

Set type: small molecule perturbation
Association: gene-small molecule associations by differential expression of gene following small molecule perturbation
Measurement: gene expression by microarray

Increased expression (98):
LINC00216, ME1, ALCAM, OMG, ZMIZ2, AGMAT, HSPG2, CDH4, RASIP1, ASPH, NPC1, GAD1, HLA-C, SLC7A8, CLCA2, HBEGF, SCAPER, ICA1, NTM, LPCAT4, BIRC3, AMPD3, MEF2D, FKBP8, HRH1,
ADRA1A, PML, GK3, CDC25C, MMP25, PCSK6, N4BP2L1, SFI1, STUM, ADCK2, NRN1, KCNMB1, GGA3, IL18, MTMR1, GPR143, CYP7B1, BLTP3B, ACTC1, SH3BP2, EFNB3, ETV5, FLOT1, SUGP1, EXT1,
PAFAH2, CDC42EP3, AHNAK2, PARP11, TBC1D22A, LRP12, DTX2, PRKACA, MTRR, TMPRSS2, ZBED4, GTPBP1, MAL, BTBD8, KCTD17, KMT2A, HCN2, DMXL2, ADGRL1, NTS, AMPD1, SAYSD1, BLTP1, IL1B, VWA5A,
EXOSC2, PLAC4, OR52A1, CNN1, COL1A1, ERP44, APOBEC2, CPLANE1, DLGAP4, DYRK1A, FANCA, SPARC, FSCN3, LRRC37A3, NPR1, ZNF551, MC5R, SLC2A5, MMP15, HLA-DQB1, NPR2, PCDHGA8, CYLC2

Decreased expression (98):
STRA6, FOXN2, LIN7B, MMP3, PDPR, FADS2, DGCR11, SLC35F6, KIF5A, ELOA2, POM121L2, RAB11FIP5, FGF23, H4C1, SERPINA5, IQSEC2, PLPPR1, H2AC15, SEMA6D, CPA4, KCNK10, IBSP, KRT31, IFIT1, SCN1B,
ERN2, OPRPN, OSGIN1, SLC17A2, UNC119, GADD45G, NNAT, CLCA1, PCDHGB6, CYP4F11, PARP16, PPP2R3B, LTBP2, NELL2, P2RY4, PRF1, KLRG1, SPTBN2, BET1L, CD82, RPL13P5, ACSL5, TCTN2, UCN, KCNF1,
TM4SF4, THRAP3, B3GNT4, RPL10L, C1QB, CRYBB2P1, DNAI4, ABCC2, NKX3-2, CD34, LEFTY2, CD3D, NOS1AP, INPP5J, RELB, VEGFB, DNAJC28, HS3ST2, PLEKHF1, RNF2, PRAMEF11, MTNAP1, C1orf21, CYP26A1, RNF122,
ERCC2, RNF126P1, NACA2, OR1D2, CACNA2D2, KHDRBS3, HDAC11, BTF3P11, CHST1, ZNF280A, TCN1, H2BC15, SCN10A, LTC4S, MRPL41, MST1R, PLEKHG6, SAMSN1, DNMT3A, RFXAP, GRIP2, KCNS1, HOXA4
